BRD-A18763547_-666_HEPG2_6.0_h_10.0_um
Homo sapiens, Harmonizome dataset LINCS L1000 CMAP Signatures of Differentially Expressed Genes for Small Molecules

Set type: small molecule perturbation
Association: gene-small molecule associations by differential expression of gene following small molecule perturbation
Measurement: gene expression by L1000 assay

Increased expression (88):
TRIB3, CA12, GAREM1, HBP1, FOXO3, KLF4, MSX1, GADD45B, XBP1, BHLHE40, SNHG32, KDM5B, DDIT4, ARHGEF2, EIF1, IFI44L, OPTN, PCSK5, HMGCR, HES1, ZNF451, CDKN1C, GTF2IRD1, SLC38A2, 1060P11.3,
VEGFA, MVP, CCNG2, NFIL3, ZNF423, TKTL1, ATF3, TSC22D1, BCL6, MYO10, MAST4, PNRC1, BMP2, NDRG1, RNF167, PLVAP, KLF6, PLPP3, JUND, DEPP1, EPS8, IFRD1, DDIT3, ADGRG1, RND3,
SST, CEBPG, SOX4, TSC22D3, MFAP5, DCTN2, JUN, SULT1C2, MAFB, NUPR1, YARS1, MX1, STX1A, TSKU, SHMT2, FOXD1, CEBPB, FAM117A, HERPUD1, MAP1B, ASNS, PIM1, SQSTM1, KLF7, TLK2,
S100P, SLC2A6, SCD, ELF3, ATF4, ZFP36, SLC7A1, CYTH1, GARS1, HLA-DQA1, AARS1, SARS1, H1-0

Decreased expression (51):
- ADD3 (adducin 3)
- ADIRF (adipogenesis regulatory factor)
- ALOX5AP (arachidonate 5-lipoxygenase activating protein)
- ANP32A (acidic nuclear phosphoprotein 32 family member A)
- APMAP (adipocyte plasma membrane associated protein)
- BCHE (butyrylcholinesterase)
- CALD1 (caldesmon 1)
- CCN1 (cellular communication network factor 1)
- CCNB2 (cyclin B2)
- CCND1 (cyclin D1)
- CDC25B (cell division cycle 25B)
- CDK1 (cyclin dependent kinase 1)
- COCH (cochlin)
- COL4A5 (collagen type IV alpha 5 chain)
- CXCL8 (C-X-C motif chemokine ligand 8)
- DLGAP5 (DLG associated protein 5)
- GINS1 (GINS complex subunit 1)
- GNG11 (G protein subunit gamma 11)
- HMGN3 (high mobility group nucleosomal binding domain 3)
- HPGD (15-hydroxyprostaglandin dehydrogenase)
- HSPA1A (heat shock protein family A (Hsp70) member 1A)
- HSPA8 (heat shock protein family A (Hsp70) member 8)
- IER3 (immediate early response 3)
- IGFBP7 (insulin like growth factor binding protein 7)
- IL1RAP (interleukin 1 receptor accessory protein)
- JMJD6 (jumonji domain containing 6, arginine demethylase and lysine hydroxylase)
- KIF18B (kinesin family member 18B)
- KRT18 (keratin 18)
- LUM (lumican)
- MAT2A (methionine adenosyltransferase 2A)
- MTCL1 (microtubule crosslinking factor 1)
- MXRA7 (matrix remodeling associated 7)
- MYCBP (MYC binding protein)
- NNMT (nicotinamide N-methyltransferase)
- PCLAF (PCNA clamp associated factor)
- PCNA (proliferating cell nuclear antigen)
- PDE4B (phosphodiesterase 4B)
- PDIA6 (protein disulfide isomerase family A member 6)
- PON2 (paraoxonase 2)
- RFC3 (replication factor C subunit 3)
- RPS11 (ribosomal protein S11)
- RRM2 (ribonucleotide reductase regulatory subunit M2)
- SELENOP (selenoprotein P)
- SPP1 (secreted phosphoprotein 1)
- SYNGR2 (synaptogyrin 2)
- TFAP2C (transcription factor AP-2 gamma)
- TFPI2 (tissue factor pathway inhibitor 2)
- TOP2A (DNA topoisomerase II alpha)
- TSPAN13 (tetraspanin 13)
- UBE2C (ubiquitin conjugating enzyme E2 C)
- UBE2S (ubiquitin conjugating enzyme E2 S)
